Organism: Homo sapiens
Source: CM4AI KOLF21J CRISPRi Gene Perturbation Atlas, Harmonizome

Up-regulated genes (423):
PCED1B, C19orf47, SIAH3, ADORA2B, NDUFS8, CA5A, DBX2, ZNF713, ACVR1C, CRLF2, SLC25A32, ZDHHC14, NPY, BCAS1, AKR1E2, TRIM54, OSCAR, ZFAND3, EVI5L, NPIPB11, DNAJC13, PC, GLIS1, TAS2R30, KBTBD4,
COL21A1, PRAM1, DDX19A, CARMIL2, TAS1R1, TBCE, ADAMTS10, C16orf54, KBTBD12, CBX1, FAM168B, ZNF527, CDYL2, ZNF860, DTX1, RGS4, YOD1, SLC5A10, ZFP91, KLHL17, G0S2, NDNF, FAM217A, NXPH3, H2AC15,
COMMD5, ZNF862, SRRM3, NKX3-1, FAM184B, SLC5A11, KLF9, PSD4, TIGD5, GLIS2, CHRM2, CRHR1, ITPKC, PTPN3, BOLA2B, RP1L1, CHD5, SCD5, CLCNKB, ATOSB, EPSTI1, FBLN5, NDRG2, ARID1B, ACTRT3,
FHAD1, TSPYL5, AMER1, SMPD3, KLHL11, CHP2, DHX37, PTBP2, PARP8, IL6ST, RAB40B, PEBP4, TRNT1, LGALS8, REXO5, C16orf96, TMEM54, MAGED1, ZNF350, SOX2, TRADD, SPMIP4, ACTR3, DACT3, PRSS36,
CWF19L1, SLC39A4, SLC35E2B, EPHB3, ROR1, FAM168A, LOC124900192, AWAT1, CYP3A5, HAPLN1, ALOX12B, NXT1, ADAM7, OGFOD2, TSC22D4, CRYBB1, LEF1, UQCRHL, IGSF10, PRRT3, PLA2G2A, LEP, INPP5K, SYCE2, CLPSL2,
CDK7, ZNF215, SLC8A3, ANGPTL2, HARS2, SPATA32, PCDHA3, DNAAF4, C1orf53, TDRD12, CKAP4, ACSL6, DEFB135, ADRA1A, PRKAB1, KAT2B, PDZD7, PDZD2, CALHM6, TUT1, OSBPL10, GALNTL6, CNTNAP1, MRPS15, ZNF763,
FGF9, HESX1, CRYAB, BLOC1S3, RNF122, CARF, SIRPA, ZNF85, PRKCZ, C1orf232, IL10RA, ARRDC3, C17orf100, TRMT10B, RASL10B, ZNF680, DRC3, CFAP210, ARID5B, ABI3, LEFTY2, IRF2BP1, PLEKHO1, GAREM2, GSTA4,
TTLL6, CLSTN2, AADACL3, LHX8, TRIM34, PRR3, C1orf87, FOXN4, DNASE1L1, CCDC28A, CREB3L1, ALS2CL, ATP2A1, SMIM38, ZFP92, SPATA9, PCGF5, AFAP1L1, PROKR2, CACNB1, SGK2, ADCY6, TCF24, TFR2, CD151,
SOX10, AQP3, FIS1, ZNF462, IL1RAPL1, ZNF7, ARMH1, KRTAP5-11, ARRDC4, TNK2, TSSK3, TP53BP2, DOCK10, RAB19, NRG2, ADAMTS15, TEX13B, PLPPR3, LDOC1, MYD88, EBF1, FSD2, MAPRE3, ENOX1, SEMA7A,
OR56A3, ITGA9, NCDN, RFX4, WDR5B, BTN3A1, ABL2, GCC1, ZBED8, EDDM13, PIDD1, HPCA, MFAP2, KCNC1, RADIL, POGLUT3, VPS13D, MUC19, HEMK1, HYKK, AQP1, FICD, LOC728743, ISCA1, AGR3,
TMEM175, SLC46A1, VSTM2A, SMIM36, TNS1, CCZ1B, RNF43, DDX28, DNAH9, H2BC1, USP54, AKAP6, EVI5, PSKH1, WASF2, SNAI2, KLHL31, DTNB, FAM3D, CDHR2, USF3, TRMO, KLHL14, ZNF746, HMX2,
FCER1G, LDHC, RPRML, RIPOR1, ARMCX1, RAI1, PLEKHD1, HCN2, FER1L5, F2RL2, GABRB2, CLDN18, TCTN1, CRIPTO3, BMF, SSRP1, PRDM16, ASCL3, ADAT1, CDC42EP2, TIMM44, LDLRAD4, CPQ, NDST3, PIWIL2,
EGF, SART3, INPP5E, GCDH, OXCT2, CNTRL, VGF, GAPDHS, PIK3R2, RSRC1, ITGA2B, ZNF823, MATCAP2, NTNG2, FPGT, CLCN6, KCTD11, CCDC159, KDM6A, NTRK2, LRRN2, DRD4, KLF10, CCNE2, PLA2G15,
DPRX, ASTN2, QSOX1, PLXNA3, CLIC6, TRHR, REP15, SLC47A2, SLC2A4, DDX60, ARHGAP26, APH1A, ITPRIPL2, TMPRSS11A, MIEF2, CDK15, ZNF609, KCNAB1, SMG9, ACOT11, SUSD5, PNMA1, H3C1, PCDHB3, TRMT6,
RSPH3, PDCL3, PLPPR4, ZNF844, PTGR3, QTGAL, EPAS1, EMILIN3, BOD1L2, VPS50, FBXO3, COL4A3, SSX2IP, ZXDB, CDH12, BEST2, CHMP2A, SH3BGRL3, CCT5, UTP18, ZC3H11C, CRACD, NYAP1, ZNF217, COL6A3,
C2CD2L, FAM131A, TMLHE, USP21, CREG2, GLB1L2, TNNT2, AP3D1, DPP9, PCDH19, ANKRD31, MMS22L, INPP5A, TMEM144, CARD14, ZBED3, VASH1, OXSM, CX3CL1, SYTL3, GPR78, ANKRD36B, EPS15, FMO5, PUM3,
TMEM11, TRAFD1, NOL4, OR3A2, PIANP, PKP3, TREH, PCDHAC2, ATF3, PCDHB9, SHBG, TRAM1L1, UNC5D, MUCL3, C17orf114, PARN, SCIMP, NPAP1, MAP6D1, PLCD4, BAHCC1, VPS13A, ZNF691

Silenced gene: RPL14
